Cell-essential genes in G510NS-Cas9
Homo sapiens, BioGRID ORCS

Hit genes have a minimum BF of 3

Cells: G510NS-Cas9 (Glioblastoma Cell Line)
Setup: Timecourse, 14 Doublings
Phenotype: cell proliferation
Library: TKO (Toronto Knockout) v1 (CRISPRn, knockout, Cas9)
Format: Pool, negative selection
Genes scored: 16975
Analysis: BAGEL
Hit criterion: Score.1 (Bayes Factor) > 3.0
Study: MacLeod G (2019), PMID 30995489

Hits (1971):
WWTR1, IMP3, SSU72, SYS1, XPO1, RRS1, CENPW, VHL, UTP6, EFTUD2, RCC1, CENPA, HJURP, KIF11, POP5, ILK, PSMA1, KPNB1, CRKL, TICRR, SKA3, RPL12, KIF18A, YARS1, COPA,
POLR1C, RPA1, CIAO2B, IARS1, CSTF3, CCT4, SMC2, DCLRE1B, XRN2, SAE1, VARS1, PSMD14, RPS5, NUCLEOLIN, PSMA5, CENATAC, POLR2A, PLK1, NOP56, UPF2, ELP5, NOP16, POLR3A, RPL18, AIRIM,
NAA25, FARSB, WEE1, POLR2L, LTO1, SF3B1, SKIC8, TUT1, LAS1L, THOC2, HYOU1, RNGTT, CPSF2, UTP14A, ARCN1, CHD4, UTP4, RABGGTB, RTF1, ANAPC5, CSTF1, SACM1L, CHMP2A, ELP6, RANGAP1,
AFG2A, TBCD, JUN, SQLE, ISG20L2, HSCB, CKAP5, TINF2, NKAP, NOL7, DHX15, LSM7, ILF2, PRPF19, EXOSC4, PSMB4, TXNL4A, CDK9, SPDL1, CCT2, DDX46, DAD1, DPAGT1, TOP1, AURKB,
CINP, OGT, WDR43, NOL6, POLR2E, METAP1, LUC7L3, DTL, SF3B3, POLR1G, GTF3C1, PNN, CDC16, KAT8, GNL2, IRS2, SLC35B1, RNF113A, DONSON, COPB1, POLE2, CTDP1, CIAO1, HAUS5, CNOT3,
ATP6V0B, BRAP, SUPT6H, SRSF1, SNW1, NDC80, PAK1IP1, ATP6V1A, ELP3, ACTL6A, RIF1, NSMCE3, SEPSECS, NAT10, DDX20, DDX21, SARS1, DDX23, FAM50A, ACLY, RAPGEF1, VPS28, LRR1, WDR3, GUK1,
RAE1, SF3B5, DIMT1, ANAPC4, MMS22L, UTP11, NUDT21, WDR77, RHOA, MCM3AP, KIF23, EXOC1, CHMP4B, ERCC6L, CIAO3, YJU2, GET4, BYSL, UBA1, ATL2, RBM25, PPAN, TBCC, DDOST, ERCC1,
MCM5, CTU2, UTP25, GPKOW, UTP23, RPS19BP1, ZNF407, FDFT1, FBL, ERCC2, POLR1A, NUP205, TOP2A, ELP4, NSF, WDR74, RRM1, INTS9, RPP40, CEP192, NOC4L, PTPN9, COPB2, PSMD8, USP37,
ATP2A2, PSMD1, PSMA7, RBM48, HINFP, RUVBL1, THOC5, TRNAU1AP, UBA2, MAK16, NOP2, CPSF6, ABCF1, CCNK, PPIL4, MCM3, EIF3G, CDK6, DNAAF10, NLE1, KTI12, CLTC, PRC1, POLA1, BRAF,
DBR1, NUP93, HUWE1, POLR1B, SURF6, EXOSC8, NELFB, DDX55, FSAF1, TPX2, ALG1, EEF2, CCNB1, KIF15, DGCR8, EIF3A, CENPI, CPSF1, USP39, CPAP, SCFD1, TAF1B, CDC5L, BUB3, CENPE,
PRPF39, VPS25, POLR3H, RPF1, UPF1, TEN1, EIF4A3, FRS2, NAPA, TRAPPC4, RAF1, FEN1, SRPRA, USP7, AASDHPPT, NUP43, APEX2, RNASEH2A, CHD1, WDR70, PRPF38B, POLR2B, XRN1, MSI1, PRPF31,
DCTN2, PWP2, POLR1H, TRAPPC11, DNAJC9, VRK1, NRDE2, KNL1, RPL31, NR2C2AP, EFL1, IGBP1, CCT6A, RPN1, TXNDC17, CDC6, EIF3D, MYC, MED14, RBBP6, MCMBP, GTF2A1, NELFA, GTPBP4, KNTC1,
RPN2, NOL10, PPP1R8, TAF1A, TRA2B, QARS1, IMP4, NAA20, CNOT2, EXOSC6, BRF2, HSPA9, UBTF, DDX52, RABIF, HDAC3, DHX37, SS18L2, SMC4, TTF1, FTSJ3, NUP85, GSPT1, TLN1, TRAPPC1,
GINS2, MIOS, SART1, NCKAP1, DHX35, ZNF574, DDX31, SRBD1, VMA12, BRCA1, CTNNBL1, NUP88, POLR3K, DKC1, PPP1R15B, RPP25L, AFG2B, NUBP1, OLIG2, DHX38, METTL16, GRB2, TKT, SRP72, EP300,
DYNLRB1, SNIP1, TBL3, SPOUT1, PSMD13, BUD31, RMP24, POLR2H, TAF1C, PRP4K, DHDDS, EIF2B5, RIOK2, BRIX1, EIF3I, RPL8, PFDN2, POLR1E, DDX18, EIF6, KATNB1, NFS1, NAA15, ALG8, PPP1R35,
NOL9, AFG3L2, HTATSF1, UTP3, TERF2, EXOSC3, ARL2, GNL3, NSMCE4A, DYNC1H1, MSL1, HNRNPU, SPCS3, ELP1, CDK2, SOX5, PDCD7, SRCAP, TNPO3, GINS3, NUP98, HCFC1, CDIN1, PRPF4, PSMD11,
PRPF3, ISCU, COG6, DTYMK, ARFRP1, SNAPC2, NUP155, NUP160, UBP1, LSS, DCAF7, HSD17B12, TSR2, GRWD1, SRP54, DOLK, MIMS1, PSMC2, PRMT2, PRKRIP1, RPL13, DYRK1A, USE1, TRAIP, THAP11,
BRD8, MYBBP1A, TCP1, WDHD1, ANAPC2, PSMB1, PI4KB, GARS1, NCAPH2, VCP, SPC24, EXOC7, WDR46, ATP5F1B, TRAPPC13, MCM6, TAF2, ITGB1, NUMA1, TTC27, RNASEH2B, COG2, SDAD1, ERCC4, SOD1,
HSPA14, FARSA, NUP133, WRAP53, IGF2BP2, NELFCD, DIS3, BAP1, CCT7, KARS1, TRMT5, CABIN1, RMP64, PLK4, CHEK1, CDC45, RFC4, TACC3, WDR75, SHQ1, RUVBL2, BAZ1B, TUBGCP6, CENPM, GANAB,
PLRG1, NXF1, NAA30, ZBTB35, MASTL, USP36, PDRG1, PTPN23, TUBGCP2, EBNA1BP2, PDCD11, PCNA, NOP14, RAD51C, XAB2, PMPCA, DHPS, DDX6, GTF3C3, SRSF2, GTF2H4, RSL1D1, DLG5, ALG5, DRAP1,
PCF11, ELP2, ALG14, PHB2, OSGEP, RAB2A, SBNO1, NUP107, GOSR1, DNA2, PNKP, MSI2, CTR9, LONP1, TEDC1, GSPT2, FNDC3B, EZH2, PAFAH1B1, TMED2, PSMB2, ILF3, ORC5, SREK1, C8orf33,
OGFOD3, ZNHIT6, PARN, CENPP, USPL1, CUL2, FASN, CEBPZ, MTREX, CHERP, SHOC2, ALG13, ATP6V0C, KANSL2, MIS18BP1, EXOSC1, MAT2A, RCL1, PMVK, DDB1, CCNA2, LARS1, GFER, PRKRA, GINS4,
CARS1, ARPC4, TWNK, U2AF2, OPA1, FGFR1, SON, SKA1, PREX1, MED11, RRP12, NOLC1, TUBG1, MARS1, PSMC3, WDR33, AARS1, GTF3C2, UBE2I, NVL, ACTR10, UBA5, NCBP2, SMNDC1, CDCA8,
UFL1, PRMT1, MMS19, RBBP5, RTEL1, NDOR1, BIRC5, TUBD1, CDT1, SEMA3A, CDC123, APC, DDX59, TOP3A, DOT1L, CENPF, OXLD1, RNPC3, PRMT5, PES1, MRTO4, RRP1, EIF3M, COPZ1, DNAJC21,
RACK1, POP1, POLR2D, HAUS3, ACO2, NCAPG2, MIP, MEAF6, USP42, ZBTB11, DNAJC11, TUBGCP3, PRPF8, TEX10, PSMG1, DSN1, COPS6, CDAN1, TSR1, DMAP1, ATP5F1D, BLM, PFDN6, PSMA2, HAUS8,
METAP2, SEC63, MFAP1, RINT1, DDX39B, RBM28, MATR3, FNTB, NAA10, DDX47, LSM11, CXXC5, EXOC8, ECT2, TRIAP1, SNRNP40, MPHOSPH10, KIF2C, ATR, INTS7, SPC25, POLR3C, PDS5B, GLRX3, AATF,
ARPC5L, TBCB, SMC5, SURF2, NAPG, REST, SYVN1, SYMPK, RFC3, CFDP1, HNRNPK, DSCC1, ZNHIT2, INCENP, EIF3B, HEATR1, FNBP4, PPARGC1A, NSL1, MDM4, HNRNPM, AQR, EGLN1, HAPSTR1, MED17,
TRAPPC8, EXOSC7, CEP85, EXOSC9, MCM4, BRIP1, ACAT2, TIMM44, GTF2B, ARGLU1, ITGA7, KBTBD2, WDR25, KDM2A, NPLOC4, PPP2R1A, TMED10, IGF1R, MFN2, VPS13D, SNRNP48, DAXX, CEP57, NIP7, CPSF3,
DHX36, RBM14, DNM1L, USP9X, LSM4, RRP9, CTCF, MLLT10, GTF3C5, ODR4, TONSL, PSMD3, THOC7, PARVA, GNL3L, POLD3, MDM2, RPP38, IPO13, UFSP2, HSPA5, USP8, SFPQ, NR3C1, FERMT2,
CDK12, NSMCE2, SNRNP200, CLASRP, SLC25A19, AAMP, THG1L, RPS11, TAF12, MED9, TSG101, EIF2S1, PTK2, GRPEL1, GBF1, SMG5, VPS33A, BCAS2, DENND4C, RPS18, LAMTOR2, LTV1, NXPH4, BZW2, NDE1,
NUP153, KIF20A, POLA2, EIF3K, PAXBP1, ZNF17, PCBP1, PAF1, TRAPPC12, SOCS3, CDIPT, NOC3L, BCAR1, POLR3F, CCP110, TBC1D10B, MED26, TTI1, PSMC5, HNRNPA2B1, ZC3H8, RPL7, ATRX, MTOR, NPAT,
MAD2L1BP, SPAG5, FANCI, UTP20, NBAS, CLP1, MRPS24, CHMP6, ALG11, UXT, DHX33, USP1, RPL11, LIAS, CENPX, BUB1, HGS, SRRM1, NUDC, EIF4A1, WDR83, EGR1, TMEFF1, DAZAP1, RHPN1,
SNCB, PMPCB, MEPCE, BUB1B, RPL36A, OIP5, SLC25A37, GET1, LSG1, NCSTN, INTS8, RPS2, HIRA, DARS1, SLC4A9, GNS, SMG7, IQCJ, POLE3, UNC50, CRK, NDUFAB1, HLCS, RPF2, LARGE1,
DIDO1, AKIRIN2, SLIRP-OT1, RTF2, PIK3CA, CPSF4, TARS2, TNPO1, WNK1, PFDN1, GTF2E1, NCBP1, PABPN1, CENPK, TIMELESS, EIF2B1, ATP6V1D, EIF2B2, ERCC3, ICE2, RFWD3, MYL6, VPS18, GPAT4, RPS29,
DROSHA, TBL1XR1, RFC2, PSMA4, IMMT, WFDC3, KAT5, MTMR6, PELO, ZDHHC19, ZNF827, GOSR2, NDUFAF3, ALG2, NARS1, IDI1, DPM1, TUBE1, SGF29, PIAS1, RPS13, PKN2, NOM1, EGFR, FANCC,
ELAVL1, UBE2H, AMZ1, SRD5A3, FURIN, WDR7, PLEK2, ICMT, LRIG1, CCT3, ANKRD36C, SSR3, MRPS30, CDC73, SLC7A6OS, ATP6AP2, PREB, RPL27A, PUM1, TIMM22, CHTF18, RANBP2, GLE1, NEDD1, LRRTM2,
DAG1, U2AF1, SALL1, USP10, KHSRP, DDX1, ACACA, PPME1, DHX9, GADD45GIP1, VCPIP1, LRWD1, NUFIP1, SUPT5H, MCM10, PSMB7, HMGCS1, ZPR1, INTS6, GPN1, RAD51D, KNSTRN, ZRANB1, SLC25A26, SIRT1,
DDRGK1, GATAD2A, SRRT, NUF2, MRPL39, SLU7, SFSWAP, TANGO6, NISCH, ADAMTS12, MOCS3, GPS1, TRRAP, PAPOLA, RARS1, ARL1, SMC3, SART3, EAF1, RAB33B, INTS1, ARHGEF39, EPRS1, HMGA2, DNAJA3,
RPTOR, NXT1, RPL9, CEP120, FAM186B, PSMA3, ATP6V1C1, POLR2I, CTC1, MIIP, ARMC7, FXN, VPS53, E4F1, RFC5, TCF7, ECD, RPS21, CLEC3B, KAT14, COG8, LASP1, TM2D2, GTF2F1, LENG8,
TAF6, SNAPC4, DOLPP1, PPP4C, U2SURP, FOSL1, EIF3L, PALB2, ATMIN, SPMIP4, SEC13, VMP1, LPCAT1, CCND1, SRFBP1, RRP15, CLSPN, PFDN5, PDCD2L, EIF5B, GMPPB, THAP1, SKA2, ING3, LINC02897,
TLCD1, ASCC3, BACC1, TAF8, REDIC1, SRSF7, BCL7B, ATP6V1H, MDN1, NOPCHAP1, SURF4, SUDS3, BRCA2, SPTSSA, NAA38, ZNF410, MVD, SNUPN, NUP214, TARS1, PLOD3, RPL19, DPF2, RNF40, ZZZ3,
PNO1, PITX1, IPO4, CNEP1R1, ADAT3, MRPS26, WDR82, CCDC183, HEATR6, ATXN7L3, SCGB1C1, BRCC3, UBL5, CEP295, CBLL1, ZNF622, VCL, FIP1L1, MED6, RNF20, KIF22, NSDHL, DDX24, CPB1, JMJD6,
NUP188, POLR2C, FBXO5, COL9A3, BUD23, USP34, TMPO, COG3, SPATA6, TRMT112, CWC25, POLE, RPS9, EMILIN3, QRICH1, BMS1, LIG4, CRNKL1, CRTC1, STT3B, DHX8, PSMC6, NONO, UNK, DDX5,
SNRPE, STT3A, FOXM1, ATP5F1A, HCFC1R1, MGAT2, RCE1, NHERF1, STUB1, UBN1, RFT1, FLII, LIN52, TERF1, RPLP2, MARS2, RNASEH2C, LAGE3, CEP55, MED4, XRCC2, HABP4, GINS1, HNRNPH1, RPS15A,
ATL3, KIN, DNTTIP2, RPS4X, UTP18, FAM107A, BRPF1, ABCB7, CSN3, CUL7, ARMC5, CPOX, PI4KA, NOP58, GMEB2, GPN3, GSC2, SLC19A1, HAUS4, RNMT, TOLLIP, CNOT1, MRPL12, RACGAP1, CCNT1,
MAML1, RBM17, POLR3D, DCDC2B, OR9K2, ORC3, NHP2, PPWD1, HSPA8, ZNF394, SRP68, WDR1, TMEM61, UBE4B, AGK, NRF1, MAP2K7, SEL1L, CPT1B, YEATS2, SPR, PPP2R5D, PRKCI, SLC31A2, AP1M1,
AEBP2, TEAD1, TIMM10, EEFSEC, YY1, PHF12, ZBTB43, VPS54, SOX13, CS, ENTPD2, RPL10, PFN4, TERF2IP, TRIM28, UAP1L1, PPM1G, DIPK1B, GXYLT1, BTAF1, VPS41, THOC1, STX18, URB2, GLIPR1L2,
RBM42, PSMB3, SNAPC3, CCDC86, RPL38, PARP10, SSBP4, ATXN10, TIMM29, CD27, YKT6, DNAJC2, XRCC3, NOL12, GEMIN5, PDCD5, MED30, POLR1F, KDSR, PAXX, OXA1L, TAF5, SF1, TTK, SMAD4,
NDUFB10, HTRA2, LMAN2, TUBGCP5, LENG1, WARS1, BCAT1, EMSY, CRIPT, CAAP1, SAP18, CXXC4, SF3A2, DDX41, TTC1, CNBP, EIF2S3, POLR2F, WASL, ADGRG5, CARTPT, MGAT1, MED7, PTMS, DNAJB14,
LHB, BHLHA15, ACR, LSM14A, RPS6KB1, UQCC6, TOR2A, SETDB1, MCM7, RPUSD2, INTS3, PLS3, REV3L, ATP5PB, LEMD2, UFC1, RPP14, NUP37, GPS2, ROPN1, RP9, SMG1, RPLP1, FAAP24, SGO2,
MMD2, SNRPD2, YBEY, CENPT, SOS1, ZC3H4, ZNF830, BORA, RFLNA, SNRNP35, NCAPH, SASS6, BARD1, UIMC1, ZC3H7A, ZIC1, APPL1, SYCE1L, ABT1, RIT1, TRIM37, DYNLT2B, RAB1B, CROCC, PRELID3B,
MSL2, GGPS1, WDR53, NAA50, CACNG4, CFAP20, RAD18, PCID2, NDUFB9, TUBA8, MBTD1, EXOC3, SRSF3, JOSD2, SNRPF, RGS11, ZMAT2, DDX56, WDR6, DUSP12, SENP2, RAB24, RAD9A, TMEM233, SPCS1,
NPFF, PDE4DIP, NDUFB4, PSMD4, HAUS2, CBFA2T2, ZSCAN5B, ANKRD52, CACNG1, ATP6V1B2, PSMD7, HASPIN, EWSR1, UGP2, THAP12, BTBD2, RBM43, FANCL, TMEM107, NCAPG, PTRH2, SIGMAR1, BOP1, PDIA3, OR7G3,
ULBP1, CEP152, DOHH, MCM2, MOGS, IL31RA, MRPL38, CEP97, CCDC71L, TULP4, PDCD6IP, RDH5, KDM6A, EDEM3, PSMG3, JADE1, TECR, DYRK2, ARL16, PPA1, CHD7, SV2C, ZNF343, SPINK4, FRMD4B,
CLNS1A, MFN1, PHEX, SEH1L, ESPL1, UQCRB, TJP1, ALYREF, FANCA, PPA2, NOB1, GLA, ESS2, PPP2R2B, ZFAND3, FBXO2, SERP1, SEC11A, RPS10, GAL3ST4, MTMR9, TIPRL, ADAM32, ENOPH1, PSMD12,
A1BG, NIF3L1, INTS4, RORB, EMC4, RRM2, TPPP3, CCSAP, ADAM33, NUDCD3, FBP1, LSM12, CCDC110, PFN1, RNASEH1, MYBPH, CHAF1B, MKRN2OS, DET1, POLR1D, RFC1, PHB1, PPP1CB, MTA1, RNF212B,
HOXC8, GTF2H5, SNRPD3, NFU1, NDUFAF1, SF3A3, ADRA1B, TSC2, HRK, EXOC2, EPHA3, PHC1, FBXW11, RPL15, USP5, EMC3, ARHGEF3, HECTD1, TP53I3, NUTF2, MRPL37, SQSTM1, SEMA3G, RASSF1, SLC41A2,
GNAT1, MRPL11, PGK1, SNAPC1, MED20, SPRTN, SPRYD3, ATAD3B, ZCCHC9, RPSA, ADGRA2, MZB1, CARINH, POR, SUGT1, RAB10, COPE, LY6E, ZNF593, ANGPTL6, COG5, SEC24A, MUC7, NHSL1, DNAJC28,
ZNF555, PPP3R1, GNL1, MTIF2, IPO9, PPP1R15A, SEC24B, ARL13B, PSMB6, EAPP, KRTAP13-4, SETD2, ATP6AP1L, VWA5B2, IGFL3, SOX3, LAMB4, ATP6AP1, RBM5, MDS2, TIMM50, ZFP14, WNT5B, SACK1H, AAR2,
PAPPA, ROBO4, CEBPE, SPON2, EID2, MAGOH, RPP30, OVGP1, TBCA, HDLBP, NOP9, RANBP3, RTN4IP1, MRPL41, UNC119, MFAP4, CYP2A7, PSMG2, SLC26A10P, MRPS14, COL4A1, POT1, SPTLC2, RAN, CCR5,
ZSWIM8, TTC7B, RPP21, CYC1, SOX2, USHBP1, ZNF345, TUBGCP4, TOR1A, SSPN, FGFR4, INTS5, RSRC2, ZFAND6, RPL10A, SLC38A4, SMC6, DPH2, UBE2Z, SLCO1B3, P2RX4, TRIM14, WDR18, TMEM41B, MCUB,
RIC8A, TXNRD1, OGDH, NOP10, SOX15, LARP4B, SF3B4, MYCBPAP, TIMM13, DMTF1, SS18, HECTD3, SMARCB1, ARID1B, TREX2, GAR1, PDE12, MRPL13, CDKN2AIP, ADSS2, NUFIP2, HAUS1, CEACAM16, MYD88, G3BP1,
CARD17P, MSANTD1, P2RY6, NDUFA13, ZCCHC13, PIAS3, UFD1, CSRP2, UFM1, ARHGEF12, LIN37, CEP350, LSM5, SAMM50, LNP1, KRI1, CEP135, NUP58, MLXIPL, OR5V1, DPM3, PPP1R11, PRR13, MRPS28, PENK,
LIPT1, SH3PXD2B, TSC22D1, CSRP3, ACTR3, DCTN3, PRCC, PI4K2B, SF3B2, RXYLT1, ZNF639, CHRD, CCDC12, LAMTOR5, PDCL, PPP1R7, ENDOV, CENPU, AMBRA1, EMC6, ISCA1, STK4, WDR12, SLC33A2, GPATCH3,
ANKLE2, EIF3J, PHKG1, GNB2, E2F1, PON1, RRP1B, C2CD3, PNOC, NDUFA2, SUPT4H1, BTF3, SSC4D, EIF4E, PIGA, FNIP1, DPEP3, ADORA1, SLC35D2, PRDM10, YRDC, ANKRD53, DOK3, CPED1, MTFMT,
DCTN5, RAP1GDS1, ORC4, SEC61A1, PTBP3, SEC16A, SCLT1, CILP, RNF168, TENM2, TMEM140, RRP36, UTP15, SRPRB, DNAJC8, CDCA5, RASSF8, TTC36, NUDT14, CAMKV, STYK1, EHMT1, TUBB4B, ERP29, EFCAB10,
CP, PIK3C3, MTX2, DBN1, SNU13, ATP5MC2, CFL1, NDUFB11, MRPL33, PKMYT1, PUF60, PIK3R4, LRRC72, SLC38A10, LIPH, LCE5A, AIF1L, PILRB, ACHE, MTPN, ZNF37A, ZFP91, MRPL20, SCNN1A, TCP11,
PPP1R10, CIT, CFAP410, LSMEM2, RPL4, FGF10, ATP5IF1, CDK3, ZNF750, OCSTAMP, EIF1, FAM76B, CACNA1A, BPTF, SLC25A1, MAGEB6, P3H4, DMAC2, UCK1, KRABD4, CDO1, ZBBX, CDC42EP3, FUT6, CHMP4A,
GNA12, KRT86, CWC22, GYG1, PLEKHH1, GPR34, EXTL3, INTS11, UBE3D, THRB, AOPEP, ALG3, CCNY, TAMM41, RBMX, THUMPD3, LAP3, TNFRSF13B, RBM19, ZCRB1, TRMT1, SEC14L4, QDPR, PGS1, RABGGTA,
CSNK1A1, PAK2, SMC1A, RPRD1B, TMEM147, RNF8, NPAS3, EXD3, KRTAP20-3, LMAN2L, EIF4B, ADGRV1, OSBP, NIPAL2, CD300LD-AS1, CSE1L, CA1, INAFM1, RPLP0, MLF2, LIG1, GTF2A2, EIF4EBP2, CENPQ, FIBCD1,
LRRIQ3, BTN2A2, VEZT, UBALD2, SLC6A8, PRPF40A, SLC26A6, OR52J3, NAGPA, TNFRSF4, FAM151B, ARL10, NDUFB8, POLR3B, TRMT6, USF3, DPH1, GAS2L3, CCDC71, PRMT3, VXN, SETBP1, RPAIN, TNKS, HECTD2,
IFI35, SCRT1, SPAG4, PPIL2, PLEKHF2, MAST1, BAIAP2L2, YJU2B, CENPL, ANKRD65, SGO1, CENPO, HOGA1, FAM178B, C7orf25, ARL6IP4, TMEM161B, NSD3, BIVM, ZWILCH, RRAGA, GPR152, CXCL17, KRR1, EML2,
GPN2, PEX3, ELL, EIF4H, AMT, NCAPD2, VMA22, GLUD2, SLC6A12, TMED4, GDI2, METRNL, CYTH1, SMAD6, SLC25A28, ELAC2, CST6, RPL3, TMEM8B, PDGFRB, TEX47, RBBP8, EIF2B3, ANGPTL5, STARD7,
UCHL5, YEATS4, DNAJB9, TMT1A, URI1, YPEL2, UBAC1, TLE1, SBSPON, TMEM64, KLHL20, C11orf52, PRSS58, TRIM47, RAD1, SLC2A8, GOLM2, NDUFA1, MYADML2, ORC6, NOL8, ZNF837, SCOC, SAR1B, EVC,
ZDHHC12, WBP2NL, FAM9C, DAP3, MTRFR, IGIP, SLC12A4, RAD54L2, USP48, LCN8, ONECUT3, TOMM7, ZFP36L2, RNF4, IARS2, TBCE, HPRT1, PRKAA1, PAGE1, CLDN18, NCAPD3, SNAPC5, RPA2, ZNF250, RNF26,
KLF5, PCYT1A, ZNF598, ASTN2, TRAPPC3, TREML1, ITGB1BP1, NTAQ1, PTPA, INTS13, PPIL3, PDP2, NUDT18, ADRB2, COIL, TMEM175, DUSP7, TSLIG1, FKBP3, MT1M, SKP2, ENTREP1, PGGT1B, COP1, HNRNPF,
PFDN4, XPO5, ZFP36L1, ATP5F1C, INHBE, ANAPC10, RPS27, DNAJA1, OLFML2A, DNASE1, GAS1, ADAP1, CABP7, MAFG, MMP14, SNX5, CATIP, SVEP1, DYNC2I2, FGD1, MEST, PAIP2, KDM8, SLX9, MTRES1,
RNF133, TOGARAM1, SLC22A7, STMP1, EEF1AKMT3, ARRDC1-AS1, CRLS1, SLC27A6, PTCD3, RPS6, ARRDC2, FAM174C, F2, GIT2, METTL23, ANKRD11, DBNL, GCN1, COA7, GAB3, MBD6, RPS12, MLLT1, TFDP1, ZNF84,
NKX3-2, H3C3, NDST1, MCRS1, ACRBP, DDX10, SUFU, RTTN, ESF1, TESK2, CD9, RBM39, NICN1, H4C3, CORT, PPP1CA, MED18, TLK1, WDR89, ZNF443, SDCCAG8
